GSE213153 1 V 0 ULIXERTINIB HUMAN
Homo sapiens, Enrichr library RummaGEO DrugPerturbations 2025

Study: GSE213153
Set type: genes differentially expressed after treatment with a drug or compound
Resource: https://rummageo.com/

Up-regulated or higher (1073):
ABAT, ABCA1, ABCA12, ABCA3, ABCA7, ABCC8, ABHD16A, ABHD4, ABTB1, ACAD10, ACBD4, ACBD7, ACD, ACOT11, ACSM2A, ACTG2, ACTL6B, ACTR1B, ACVR1B, ADA2, ADAM20, ADAMTS13, ADAMTS17, ADAMTS19, ADAMTS2,
ADAMTS9, ADAMTSL2, ADCY1, ADCY6, ADCYAP1R1, ADD1, ADGRB2, ADGRD1, ADGRL1, ADI1, ADM, ADPRHL1, ADRA2A, AHNAK, AKAP11, AKAP12, AKAP6, AKT3, ALAD, ALDH2, ALDH6A1, ALK, AMOT, AMY2B, ANGPTL2,
ANK3, ANKRD12, ANKZF1, ANO6, ANO9, AP1G2, AP1S2, AP2A1, APBA1, APBB3, APH1B, APLP1, APP, ARHGAP29, ARHGAP33, ARHGAP6, ARHGEF10L, ARHGEF3, ARID1B, ARL17B, ARL4C, ARL6IP1, ARL6IP5, ARMCX1, ARMCX4,
ARMH3, ARRDC4, ARSA, ARSD, ART4, ARTN, ARVCF, ASAH1, ASCL1, ASIC4, ASXL1, ATCAY, ATF6B, ATG16L2, ATG2A, ATN1, ATOH8, ATP10D, ATP1B1, ATP2B4, ATP6V0A1, ATP6V1G2, ATP8A1, AZIN2, B3GNT2,
B4GALNT4, B4GALT5, BAHCC1, BAIAP2, BBS2, BCAS3, BCHE, BCKDHB, BCL2, BCL9L, BEND5, BICD1, BMF, BNIP3L, BROX, BRPF3, BTG1, BTG2, C14orf132, C1D, C1orf226, C21orf58, C2orf68, C6orf89, CABIN1,
CABP7, CACNA2D1, CACNA2D2, CADM3, CADPS, CALCB, CALCOCO1, CALCOCO2, CAMK2G, CAPN1, CAPN5, CARD11, CASQ2, CBX7, CCDC121, CCDC14, CCDC171, CCDC177, CCDC3, CCDC68, CCDC85C, CCDC9B, CCNB2, CCNG2, CCSER2,
CD5, CDAN1, CDC25B, CDC42EP4, CDC5L, CDC7, CDH18, CDH2, CDH24, CDK10, CDK6, CDKN1B, CDKN2B, CDKN2C, CELSR2, CELSR3, CENPA, CEP120, CEP44, CEP70, CEP97, CERK, CFAP95, CGGBP1, CGN,
CHGA, CHMP1B, CHRFAM7A, CHRM4, CHRNA3, CHST15, CHST2, CHST8, CHTF8, CILK1, CIRBP, CIRSR, CKAP2, CKAP2L, CLASP2, CLIP3, CLK4, CLNK, CLSTN3, CLU, CMTM4, CNGB1, CNNM3, CNRIP1, CNTN1,
COL6A1, COQ10A, COQ8A, CORO6, COX4I2, CP, CRACD, CRB2, CREB3L4, CREBRF, CREBZF, CRELD1, CRTC1, CSDC2, CTBP1, CTDSP2, CTNND1, CTSF, CTSO, CTSV, CUX1, CUX2, CWF19L2, CXCL12, CXCL14,
CXorf38, CXXC1, CYLD, CYP1B1, CYP2R1, CYP7B1, CYTH3, DAND5, DAPK1, DBH, DCLK3, DCTN2, DCTN3, DDIT4, DDR2, DDX17, DENND2A, DENND4C, DENND5B, DENND6B, DGKH, DGKI, DGKK, DHDDS, DHTKD1,
DIP2A, DKK3, DLC1, DLGAP2, DLGAP5, DLL1, DLL3, DLL4, DLX3, DMPK, DMXL2, DNAAF9, DNAJB4, DNAJC4, DNASE1, DNASE1L1, DNMT3A, DOC2B, DPF3, DPP6, DQX1, DSCAM, DST, DSTYK, DTX3,
DUSP28, DUSP7, DYRK1B, DZIP3, EDNRA, EEF1A2, EEF2, EFCAB6, EIF1AY, EIF2AK3, EIF3F, EIF3L, EIF4A2, EIF4B, ELMOD2, EMILIN1, EML5, ENPP2, EPAS1, EPB41L1, EPB41L3, EPHA7, EPHB3, EPHX2, EPOR,
ERBB2, ERCC6, ERICH3, ESPL1, ETAA1, EVI5L, EXD3, EYA1, EYA4, FAM107B, FAM13B, FAM163A, FAM163B, FAM168A, FAM171B, FAM228B, FAM229A, FAM234A, FAM47E-STBD1, FAM89B, FAM90A1, FAT4, FAXDC2, FBRS, FBXL15,
FBXO10, FBXO25, FBXO30, FBXO8, FCHSD2, FEM1C, FGD3, FGF13, FGL1, FMN1, FMN2, FMNL1, FNDC5, FOSL2, FOXC1, FOXN3, FOXO3, FOXP1, FOXRED2, FRMD4B, FRMPD1, FRY, FRYL, FRZB, FUT6,
FXYD6-FXYD2, FZD2, G2E3, GAB2, GABARAPL1, GABRP, GALC, GALT, GCHFR, GDF5, GDNF, GEMIN8, GFAP, GFRA2, GGT7, GKAP1, GLCCI1, GMNN, GMPPA, GNAO1, GOLGA7B, GOLGA8B, GPC3, GPER1, GPR142,
GPR162, GPR176, GPR26, GPR50, GPSM2, GREM2, GRID1, GRIK3, GRIN3A, GRN, GSE1, GSK3B, GSTM2, GSTT1, GTF2IRD2B, GUCA1ANB-GUCA1A, GUCY1A1, H1-0, H1-10, H1-2, H2AC11, H2AC25, H2AC4, H2AC6, H2AZ2,
H2BC12, H2BC15, H2BC21, H2BC26, H2BC4, H3C7, H4C15, HAND2, HBP1, HBZ, HDAC11, HDAC5, HDAC6, HDAC9, HEBP1, HERC4, HEXD, HGSNAT, HID1, HLA-DOA, HLTF, HMGA2, HMGB2, HMGN2, HMGN3,
HMMR, HNRNPA1, HP1BP3, HPS3, HRURF, HS3ST5, HSPA13, HTR1E, ICA1, ICE2, IFI27L2, IFT140, IGBP1, IGBP1C, IGFBP3, IGFBP4, IGFBP5, IGFBPL1, IGLON5, IGSF3, IL11RA, IL17RC, IL7R, ING4, INPP4A,
INSM1, INSM2, INSRR, INTS3, IP6K2, IQGAP3, IRF2BP2, IRF6, ITGA1, ITGA11, ITGA2B, ITGA8, ITGB5, ITPR1, IVD, JAK3, KANK2, KANK4, KANSL1L, KANSL3, KAT7, KCNAB2, KCNB1, KCNC1, KCNG1,
KCNH1, KCNJ11, KCNJ9, KCNK3, KCNMA1, KCNN3, KCNQ5, KCTD1, KCTD12, KDM3A, KDM4A, KDM5B, KDM6A, KIF13B, KIF18A, KIF20A, KIF21A, KIF26B, KIF3C, KIFC2, KIZ, KLC4, KLF13, KLHDC9, KLHL24,
KLHL28, KLHL29, KMT2B, KNL1, KREMEN1, KRT28, L1CAM, LAMA5, LANCL1, LARP7, LCA5, LDLRAD4, LENG8, LEPROT, LETMD1, LFNG, LGALS12, LIX1, LLGL1, LMBR1L, LMNB2, LNPEP, LPAR1, LRP10, LRRC3,
LRRC56, LRRN2, LRRN3, LRRTM1, LSAMP, LTBP3, LUC7L3, LURAP1L, LYN, MAB21L1, MADD, MAGED2, MAGI2, MAN1A2, MAN1B1, MAN1C1, MAN2B1, MAOA, MAP2K6, MAP4K5, MAP6, MAP7, MAP9, MAPK8IP3, MARCHF2,
MARCHF8, MARK4, MARVELD1, MAVS, MCC, MEF2D, MEGF8, MEGF9, METTL18, METTL27, MEX3B, MFAP3, MFAP4, MFSD11, MGAT5, MIB1, MIB2, MIEF2, MILR1, MINDY4, MIS18BP1, MKRN1, MMD, MMP11, MMP15,
MPP2, MT1E, MTA3, MTMR3, MTSS1, MTURN, MTUS1, MTUS2, MXD3, MXD4, MYEF2, MYH15, MYO15B, MYO18A, MYORG, NAGA, NANOGP8, NANOS1, NAP1L3, NATD1, NAV1, NBPF12, NBR1, NCAM1, NCAN,
NCAPG, NCOA1, NCOA2, NDC80, NDE1, NDRG1, NEGR1, NEK1, NEK2, NELL1, NEURL1B, NEUROG2, NFATC4, NINL, NLGN2, NLGN4X, NLRP4, NNAT, NOL4, NOMO1, NOMO3, NOP53, NOXA1, NPC1, NPC2,
NPY2R, NR0B2, NR3C1, NR4A3, NRBP2, NREP, NRG3, NRIP1, NRP1, NT5C1A, NTNG2, NTRK1, NTRK3, NUF2, NUMA1, NUSAP1, NUTM2F, NYAP2, NYNRIN, OARD1, OBSL1, OGA, OGDHL, OLFM1, OPLAH,
OPTN, OS9, OSBPL5, OSBPL7, P2RX3, PAIP2, PAIP2B, PALM, PAQR8, PARP14, PARP4, PARP6, PBX3, PBXIP1, PCBD1, PCBP3, PCDH10, PCDH17, PCDH18, PCDH20, PCED1A, PCM1, PCNX1, PCSK2, PCYOX1,
PDCD4, PDE2A, PDE4B, PDGFRB, PDK2, PDZRN3, PEDS1, PGM2L1, PHACTR4, PHF21A, PHIP, PHLDB1, PHOX2A, PHOX2B, PIGQ, PIK3CA, PIK3IP1, PIK3R2, PJA2, PKD1, PKMYT1, PKP1, PLA2G6, PLCB3, PLCD1,
PLCD4, PLD3, PLEKHG5, PLEKHH3, PLG, PLIN4, PLPP1, PLPPR2, PLXNA1, PLXNC1, PNISR, PNPLA8, PNRC1, PNRC2, PODN, POF1B, POGZ, POLL, POLR3GL, POMT1, POPDC1, PPARD, PPIP5K1, PPM1L, PPP1CB,
PPP2R2B, PPP4R2, PPP6R2, PPY, PRAP1, PRIMA1, PRKAR2B, PROC, PROX1, PRPH2, PRR11, PRR12, PRR36, PRRC2B, PSG5, PSKH1, PTAR1, PTCH1, PTMS, PTPN13, PTPN9, PTPRA, PTPRN2, PXMP2, PXYLP1,
PYROXD2, QARS1, QPRT, RAB13, RAB27B, RAB30, RAB37, RAB3C, RAB40B, RAB5B, RAD21, RADIL, RALGDS, RAP1GAP2, RAPGEF1, RAPGEF4, RASD2, RBFOX2, RBL2, RBM20, RBM4B, RBM5, RBMS3, REEP1, RESF1,
RETREG1, RETREG2, RETSAT, RFX5, RGS4, RGS5, RGS7, RGS9BP, RHOB, RHOBTB1, RHOQ, RHOU, RIIAD1, RIMS3, RIPOR3, RMDN1, RNASE4, RNF103, RNF123, RNF144A, RNF145, RNF146, RNF19A, RNF5, RNPC3,
ROBO2, ROGDI, RSF1, RSPRY1, RTN1, RUNDC3A, RXRB, S1PR3, SACM1L, SAMD11, SAMD14, SAMTOR, SAP30L, SATB2, SBF2, SCARB2, SCNN1G, SCOC, SCPEP1, SCUBE1, SDC3, SDCCAG8, SDSL, SEC31B, SEC62,
SECISBP2L, SELENBP1, SELENON, SEMA3F, SEMA4B, SEMA4F, SEMA5A, SEMA6C, SEMA6D, SENP7, SEPSECS, SEPTIN7, SEPTIN8, SERINC1, SERINC5, SERPING1, SESN3, SETBP1, SEZ6L, SEZ6L2, SFTPA2, SFTPD, SGCD, SGPL1, SGSM3,
SH3KBP1, SHC2, SHD, SHISAL1, SIPA1L2, SIRT1, SLC12A6, SLC18A2, SLC22A17, SLC24A1, SLC25A23, SLC25A27, SLC25A6, SLC26A11, SLC27A1, SLC29A4, SLC2A1, SLC30A4, SLC31A1, SLC31A2, SLC35A5, SLC37A1, SLC38A10, SLC39A13, SLC41A1,
SLC44A2, SLC4A8, SLC6A17, SLC6A2, SLC7A14, SLC8A1, SLC8A3, SLIT3, SLTM, SMAD6, SMAD9, SMARCA2, SMIM14, SMIM18, SMIM39, SNAP25, SNX1, SNX30, SORT1, SOS1, SP8, SPACA9, SPAG9, SPARC, SPATA31F1,
SPECC1L, SPIRE2, SPOPL, SPSB3, SPSB4, SPTAN1, SRD5A1, SRGAP1, SRR, SRSF5, SS18, SSBP2, SSBP3, ST6GALNAC5, ST8SIA2, ST8SIA3, STAG2, STAM2, STARD10, STARD3, STAT2, STK4, STMN2, STON1, STRADB,
STX16, SULF2, SUN2, SYCE2, SYCP2, SYN2, SYNJ2BP, SYNM, SYT1, SYT12, SYT17, SYTL1, SYTL4, TAX1BP1, TCF12, TCF20, TCF7L1, TEAD1, TEF, TESK1, TET2, TFAP2B, TGFB3, THNSL2, TIA1,
TIAM1, TIMP2, TLE2, TLE3, TLN2, TLX3, TMBIM4, TMCC2, TMEM106C, TMEM129, TMEM130, TMEM132A, TMEM132C, TMEM169, TMEM179, TMEM230, TMEM255A, TMEM63B, TMEM65, TMEM8B, TMEM94, TMUB2, TNFRSF25, TNNT2, TNPO1,
TNRC18, TOB1, TOP2A, TP53INP1, TP53INP2, TPST1, TRAK1, TRIM17, TRIM2, TRIM52, TRIM69, TRO, TROAP, TRPC1, TSC22D1, TSC22D3, TSC22D4, TSPAN2, TSPAN7, TSPYL1, TTBK2, TTLL7, TUFT1, TXNIP, TYK2,
UBALD2, UBE2H, UBXN1, ULK1, UNC5A, UNC79, UNC80, USH1C, USP11, USP12, USP17L2, USP22, USP30, UTS2R, VANGL1, VEGFA, VIPR2, VLDLR, VPS13C, VPS41, VSTM2A, VSTM2L, WASHC4, WBP1, WBP1L,
WBP2, WDR17, WDR6, WDTC1, WFIKKN2, WNT6, WSCD2, XKR6, YPEL1, YPEL2, YPEL3, YPEL4, YPEL5, ZBTB18, ZBTB25, ZC2HC1A, ZCCHC14, ZER1, ZFTA, ZFTRAF1, ZFYVE1, ZGRF1, ZKSCAN1, ZMIZ1, ZNF146,
ZNF260, ZNF280D, ZNF302, ZNF322, ZNF395, ZNF423, ZNF425, ZNF467, ZNF470-DT, ZNF506, ZNF532, ZNF618, ZNF627, ZNF644, ZNF671, ZNF677, ZNF704, ZNF711, ZNF738, ZNF836, ZNF84, ZNF844, ZSWIM8

Down-regulated or lower (1753):
COX7C, ERVK3-1, UBE2N, CTHRC1, SRPRB, DNAJC11, TP53I3, SQLE, TUBGCP4, TMEM97, UTP25, DCBLD2, PNPT1, SSR3, DCTPP1, NFKBIB, ALDH1A3, PRKDC, RFC2, MICAL2, SDC1, TPBGL, RASSF3, ATP1A4, TRIM47,
PCNA, RPF2, PTRH2, ARHGDIA, NDUFA9, MTHFD1L, NABP2, SEMA3A, MRPL15, NLN, VPS25, HRNR, TRANK1, AKIRIN1, IPO11, DHCR24, DHCR7, JPT1, FOSL1, VDAC2, ANAPC7, TBL3, MYBBP1A, FSCN1, GARS1,
NUP58, PPIH, ABL2, TXNRD1, GNPNAT1, LRPPRC, SNRPB, WARS1, HMGCR, RFTN1, IDI1, AATF, DOLPP1, BMP6, HDHD5, NAA15, FAF1, SLC34A2, MSX1, KBTBD8, SLC7A5, USP20, SF3B3, PRSS12, CDC42EP3,
ARAP3, B4GALT2, GTF2F2, HSPA9, MDN1, RHOBTB3, NME2, DSTN, MAN2A1, ALG8, XRCC5, SEMA7A, SLC7A6, F2R, UMPS, PSMD12, SDHAF2, TOMM5, ZYX, POLR2H, ACOT7, VAC14, PRCC, TTLL12, UCHL3,
AKT1, LSG1, PSMD6, RPL35, CLN6, STIP1, FGFBP3, HILPDA, GALNT2, RAI1, RPTOR, CDC123, EBPL, HEATR1, DUS1L, PARM1, RPN1, CHAF1A, MAPK9, WDR33, CDC6, ARC, KPNA4, PYDC1, SEH1L,
THRSP, PDE11A, CCDC47, ACTR3B, FLNC, NUP188, DUT, GPN3, RD3, GANAB, ITGB1, SLC38A11, GNL2, E2F6, NHSL2, TWNK, ATAD3B, PIK3AP1, DDX47, POGLUT1, MMADHC, HOXC5, CYFIP2, AK4, BUD31,
PACC1, SLC19A1, NOP16, SCCPDH, TOMM40, KNOP1, PSME3, SCFD2, PALD1, STAC, YKT6, PSMB3, HNRNPD, COPS3, TFPI2, AP3D1, ANP32D, NPY, TNIK, ADSL, EIF4G2, MAN1A1, HNRNPL, SRSF8, ILF3,
SH3PXD2A, PSMC2, SCG2, SPRY4, MCM10, DKK1, MAK16, KIAA1549, RND3, ZMYND19, GABRG3, IER2, NOTCH1, SLIRP, ENAH, DNAAF5, NOC3L, SF3A3, RACGAP1, NDUFAF2, QSOX1, TCERG1, TOMM22, NDUFS1, CD44,
LAMP5, SCN1B, PDGFB, CDC45, WDR45B, MYL12A, HPRT1, ASCC2, TUBB2A, GAMT, PHYHIPL, TRIP13, KCNH8, EHD4, MRPS26, CPSF7, ITM2B, PSMD1, GLDC, AJAP1, THUMPD3, EEF2KMT, PRSS3, FAM78B, CTSC,
SNRPF, NUDC, ARHGAP9, VPS54, PNKD, CALU, TIMM44, TMEM138, EIF3I, COL4A1, RPL27, GDF15, RIMS4, MCMBP, VPS72, PSMA6, HSPBP1, RASL10B, PNPLA3, TRA2B, ARPC2, ALYREF, PRDX1, FCRL1, CLINT1,
SRSF9, PTCD3, TP53, ZNF140, NFX1, GATAD2A, SACK1D, SLC4A2, USP14, PRKAR2A, TCF7L1, ST6GAL1, RUVBL2, MYL10, GLRX3, GPX1, ABCC4, GFUS, COA8, ANGPTL4, PDCD5, TMED2, FHOD1, HS3ST3A1, XPO4,
FBL, TUFM, CLIC1, MCM6, NUTF2, FMNL2, IRAK1, YDJC, DGKE, CASP3, CFAP298, UHRF1, IFRD2, PPA1, VGF, ORC5, HSPA1A, S100A9, YWHAQ, POTEF, EIF4E, SLC38A1, PLAU, S100A6, PLCD3,
PDLIM5, PFKFB3, MVK, TARS1, VDR, LSM7, AAGAB, SSNA1, PAPOLA, ELAVL1, XPNPEP1, DAZAP1, DHX34, NUP93, SNU13, AGRP, SLC5A6, PTGES3, OLFM2, TTC13, COASY, ADAM19, PLP2, MCCC2, NELFE,
DRAM1, PRPF4, SMAD3, ATP5PB, SEC24D, DDB2, CORO2B, EIF3B, NDUFAB1, YWHAE, NDUFV2, PSEN2, S100A2, POGK, ECD, NRCAM, SRI, DPH2, TMC6, POLA1, PALM2AKAP2, LDAH, PSMA3, ICAM5, GOLM1,
ARL6IP4, TLCD3A, RAB5IF, ARIH2, MRPL37, ALDH18A1, ATP5F1C, SECISBP2, ACSL1, EIF3J, GPM6B, NUDCD1, EMC8, FDPS, UTP15, PDCD2L, HUS1, TGOLN2, DPYSL5, OTULIN, ATP1B3, TMEM243, HRH3, CYFIP1, HNRNPK,
UBE2L3, ASL, URI1, SEPTIN9, TJP2, TLR3, IPO4, DOCK2, CCND3, C1QBP, CKB, LRRN4, DNAJB11, BID, MRPS6, PPY, PDCL3, CRLF1, SPPL2A, PPP1R13B, PCDHB11, RPS5, DBF4, TNFRSF10B, SYT4,
RRP1B, TRMU, HSPH1, SCAF1, S100A10, MAX, DTL, KRT19, KCNA3, COPB1, SNRPC, FGFR4, WRN, NME1, ARMC6, NID1, PDAP1, WWC1, SGK1, TXLNA, TMED3, SNRPG, NME1-NME2, ENDOD1, URB1,
SYNCRIP, LPCAT2, MRPL21, PFDN2, CRYZ, NIP7, PFN1, NTMT1, ACTN1, ABCC3, SERPINA2, CD151, GNL3L, SIGMAR1, DUSP14, TXK, SPRY2, EIF2B2, TGFBR2, IKBIP, GPATCH4, NAT10, SH3RF1, PTP4A1, LRIG3,
NOP56, TTI1, PSMC4, ELOVL6, MEMO1, RIN1, CHCHD3, IMPDH1, USP39, MRAP2, PPID, DHX15, NUP37, ATF4, DCPS, TRMT61A, RPN2, ERCC8, COXFA4, SNRNP40, EIF4EBP1, TNFRSF12A, MDM2, LTAP1, LRRC55,
PEA15, PYCR1, COL4A2, MIPEP, HTR3B, DDB1, DFFA, INO80C, AMOTL1, PFDN6, CXorf58, TMEM87B, CCNQ, ITPRIP, CD9, ATXN10, EML4, SEPHS1, DNAJC5, GOT2, RAB8A, UCHL1, SEPTIN6, PHLDA1, CDK4,
CADM1, C9orf78, TIMM23, MRS2, METTL13, SYNJ2, SMIM44, DDX24, FBXO45, MEA1, ITPRIPL1, GAR1, FNTA, IL17RD, HNRNPU, NOC4L, PSMA4, RCL1, GABPB1, UBAP2L, MARS1, PTX3, PFDN1, ANXA2, HNMT,
SRSF4, FADD, ADRM1, KPNA3, LIN9, RUVBL1, SSB, MRPL49, ELOVL1, MRPL20, PRMT2IP, WDR4, PDLIM1, THSD4, EIF2B1, RHBDF2, NDNF, SMARCC1, FAM131B, ARMC9, CARS1, ERGIC1, ATP6V1C2, TMA16, SMCO4,
RPL22L1, PTGER2, PIK3R4, G3BP1, STX6, ADORA2B, LRP8, TRAM2, CCDC124, CHAC2, BYSL, MCM4, CAMKV, BIN1, GAPDH, SCD, TIPIN, DARS2, MOCS3, ABCF2, FRAS1, TIMM17A, TRIM24, RNPS1, EIF2S1,
RET, CPAMD8, FGFR1, ARF1, PSME4, STRA6, IMMT, SSBP4, CORO2A, RABEPK, MRPS2, SLC39A1, PTDSS1, GART, GPS1, CUL4A, CYB561, FASTKD4, RFWD3, TPM4, CYB5B, KLF7, GIMAP1, RAB35, ARL4A,
FLAD1, DBNDD1, ITGA2, TIMM8A, F12, ZNF114, API5, SNX25, LARP1, SURF4, ACY1, DAD1, PLPBP, CCT7, OSBPL10, MTHFD1, SHLD2, PTBP1, BAG2, FBXO22, SPATS2L, PFAS, PAK1IP1, CHPT1, MRPL36,
LAMP1, BRIX1, ZNF598, ARPC1A, SERPINE1, ILF2, NAA25, ABCE1, EXO1, SLC25A33, CHORDC1, COBLL1, MDH1, SSR1, CHCHD10, EFTUD2, ACTG1, RANBP1, GTF2H2, TUBB6, FLNA, ATP5MJ, WDR46, SETD7, STK39,
LAP3, RFC3, SAR1B, MRPS7, ASNS, HUS1B, SMYD5, NHP2, SH3TC1, POLE3, TXLNG, RXYLT1, BEGAIN, RASA3, CYSTM1, TRIM65, RRP9, POLR3K, KPNB1, PAQR5, BCAT1, LTV1, GNL3, NUP205, DHX37,
USP36, TRPA1, LDHD, TUBB, WDR43, PHB1, MAPK6, DPEP2, NOP2, S1PR5, LARS1, TRMT6, PLPPR5, ACBD6, EEF1AKMT1, STARD7, IFT57, FADS2, LMO4, KDM5D, TENM4, CACYBP, PHGDH, NUP35, COLGALT1,
CNOT9, GLS2, ALKBH2, FOXK2, ERICH1, ITCH, MRPS23, VAT1L, MACROH2A1, CCDC86, RBM12, TXNL4A, PWP1, TMEM271, HEY1, ADGRL2, TOP3A, HSPA8, RAB36, SRSF1, RPS27L, TUBB2B, PTGES2, NDC1, EIF2AK1,
PRPS1L1, POLR3C, TXNL1, PSMB10, TXN2, GBX2, RAD18, E2F5, UAP1, ST3GAL1, SUB1, EIF3M, CSTF2, PGAM5, MRPS18C, PPM1F, M6PR, EIF2B3, MCM7, PAPSS1, ACTL6A, GTPBP10, EEF1B2, PICALM, SEL1L3,
REXO2, JTB, UBA2, CNIH3, SERPINH1, PI15, EIF3A, PDIA6, TUBB4B, FOS, PES1, CSNK2B, WNT8B, L3MBTL3, TXNDC17, SLC4A1AP, POLD2, NUP155, MRM1, RRAGD, HYPK, ACLY, EXOSC5, NQO1, TEX15,
HRAS, PFKP, SF3B4, ISG20L2, PSMG1, KAT6B, UTP4, ANXA7, MRPL30, MAOB, TMEM41A, WNT5A, MTAP, ALG3, NOL10, DNMT1, TMEM147, METTL8, PDSS1, PMM2, SHQ1, U2AF2, RPP40, AK1, XRCC2,
RPL7L1, CFAP97, RFC5, ETV4, AFG3L2, MSTO1, COPS7B, EBNA1BP2, FKBP1A, RAD23A, USP54, SLC39A7, CREM, MYDGF, OGFOD1, NOP9, EIF5, CMSS1, RALY, QRSL1, LSM1, RDH11, CLPP, HOOK2, HEXB,
ERH, NMT1, PRR13, SEC14L3, MRM2, SLC25A15, NIPSNAP1, RPUSD1, NAB2, EIF4H, SLC25A1, GUF1, MAB21L2, PLAT, MRPS15, FGFRL1, SUPT16H, CDC42SE2, NACC1, ARF4, DDX39A, SNW1, PCID2, JPT2, METTL1,
SIX4, MICOS13, ENOPH1, GBE1, CALM2, C12orf75, LTBP3, CYP3A43, MDH2, SINHCAF, ETF1, SERTAD4, DDX3X, DUSP5, ZNF584, TIMP1, NSDHL, ZC3HAV1, PPAN-P2RY11, YRDC, C5orf47, DENND2D, SEMA3C, TDG, UNG,
MRPL47, EXOSC4, COA7, TCP1, CCT4, LOXL2, ATG3, KLHL13, RAD23B, APEX2, CDPF1, PUS7, PSMA7, PSMC1, NPR2, OR10Z1, ILKAP, DNAJA3, TACR1, IRS2, EIF3K, NAV2, HMGA1, SEC24A, LRRC59,
PDIA5, NPW, SEC61A1, EPB41L5, DNAJC8, GLOD4, B3GNT5, TM7SF3, MCM5, COTL1, NDUFS6, CDR2, CTNNAL1, CHST11, UNC5C, MAFG, EPHB4, SELENOI, UTP18, SKIC8, ACVRL1, VCL, TEX10, NDUFAF8, TUBB3,
GPT2, PPT1, CHCHD4, GDI2, PLEKHA6, ZCCHC3, PAIP1, SOAT2, CABLES1, EIF5B, COL26A1, ADNP2, ACOT9, LYPD6B, URB2, SCARB1, IMP4, UTP11, DGCR8, RGS2, ATIC, VIM, PRPF19, YBX1, YARS1,
NIBAN2, HMGCS1, FRMD3, KREMEN2, DCAF13, DNAJC7, POLR3D, LYPLA2, RPS26, GCAT, DYNC2I2, TBL2, VWCE, IARS2, MTR, GADD45A, H4C15, RPL39L, HPCAL1, DHX36, TMSB10, EIF4A1, METAP1, KDELR2, VASH2,
MRPL41, UBL4A, WDR1, DDX19A, DLGAP3, ADAM12, PSMD3, ADGRA3, DDX51, BZW1, CCT8, NOL11, PSMA2, AP2M1, DNAJA2, P4HA1, LONRF2, TYMS, MRPL13, PSMD11, C19orf44, PSMB2, EMP1, TASOR2, ELOVL5,
NDUFAF4, NECTIN3, NR2C2AP, SLC25A13, DPP9, JAM3, TPI1, MED27, SLC12A8, MTX1, BOD1, CCND1, FTSJ3, CD320, GNG11, THY1, NPLOC4, CDV3, FBXO17, ENO1, SEPTIN11, FAM216A, FDFT1, LRFN4, PRDX5,
SRSF7, OAZ1, SLC25A19, TUBA1A, HACD1, PPIL1, DHX30, RBM17, SERBP1, CLTC, NME4, DNAJA4, GNS, C8orf33, CTU2, PALMD, PSMA5, SYT9, GNG5, SPCS1, PDCD11, GTF3A, ASCC3, PDIA4, U2AF1,
ENC1, TOE1, BOP1, WDR74, PLXNA4, PRXL2C, SRSF2, CCDC85B, GINS4, POMP, EIF2S2, ZNRD2, TMEM183A, GPR63, FAHD1, FAM20C, PDXK, DDX10, DHX9, RBM14-RBM4, PPIE, RB1, PUS1, PTN, HARS1,
PABPC4, CNN2, TKT, NAF1, KIF5C, SRXN1, LSM3, TSPAN6, TFDP1, EFNB2, MRPL3, DKC1, B4GALT6, PPP2CA, KIFC3, SSRP1, PRELID1, MEST, SFRP1, KPNA2, SLC6A15, DDX49, HELLS, EPB41, SPART,
PAX5, HSP90AB1, PRMT5, DTYMK, NFIL3, MGMT, KPNA1, NOP10, ANAPC1, PSMC5, PSMC6, STAU1, ORC6, PYCR2, FLT1, UTP3, CMPK1, GTPBP4, WNK2, SMNDC1, MRPL19, RNASEH1, DDX1, ARHGAP26, WDR5,
PLEKHB2, PRPF38B, SPATA12, RAP1GDS1, SHISA3, PARP1, TGFBI, GSPT1, ADGRG2, MAPKAPK3, PSPC1, BNIP1, SSR4, PA2G4, AEN, OAS1, MINPP1, SLC3A2, IGF1R, PRDX3, JMJD8, APLNR, ETFA, RELL2, PSAT1,
SEC11C, CYP51A1, SMYD2, MORF4L1, RAB14, UQCRFS1, SLC1A5, SARNP, QTRT2, VCAN, CSE1L, FHL2, PDE9A, DUSP6, STARD3NL, HSPA14, SCLY, PMAIP1, B4GALNT3, CENPX, ASS1, GTF2A2, SPRED3, RPUSD2, NOL6,
TRIB2, MRPL58, TLR7, CIAO2B, METTL2A, BAALC, CRABP2, PITPNA, IPO5, CANX, LOC112694756, ZC3H15, EGR1, LSM2, LDLR, AHCY, COPS6, SEC31A, MRPL18, LOC102724560, ADD2, POLR1B, DDX52, SAP18, PGK1,
CCDC51, TRAP1, ATOH1, HSP90AA1, ASTN2, NIPAL4, TXNDC5, TPM3, MYO1B, NOB1, MFSD2A, CRH, UCK2, ACACA, PGAM4, EXOSC3, PPM1G, SRPK1, NANS, HS6ST1, ATP5F1A, VARS1, CDC37, EPHB1, SLC25A21,
NOM1, UGGT1, POLR1A, ERO1A, ENTR1, ANXA11, TRIM27, HSPE1, MRPS9, CHPF2, UXT, PGP, DDN, MELTF, PPRC1, VDAC1, SETD4, ABCF2-H2BK1, KLF16, CRABP1, CDH11, PLXNA2, IVNS1ABP, CCDC33, PDCD2,
SIAH2, GEMIN5, UBE2V1, CHSY1, HSPA4L, DNM1, NPM1, ISYNA1, USP32, PIGW, ARPC1B, NIT2, NOCT, RIOX2, PRKCA, NAA10, STARD4, NOP58, TRIO, INSYN2B, TUBG1, AUP1, FERMT2, NGRN, NOC2L,
HNRNPM, XPR1, RPF1, CYCS, XPOT, HNRNPF, DPYSL3, SNRPE, SRSF3, PUF60, HR, COA4, CSDE1, MRPS27, GCSH, GNG12, DIAPH1, USP3, CDC23, AIMP2, TMEM108, EMC6, CIAO1, EIF5AL1, EIF2AK2,
NLE1, EYS, COMMD9, TLCD1, KCNT1, VMP1, PWP2, ZNF48, SRFBP1, SH2B3, TTLL4, TAF5L, RPS19BP1, HM13, SEC23B, JMJD6, SNX3, MMP2, XPO5, POLR3E, ACE, DDC, GNPDA1, PCDHB16, UBE2D3,
NSMAF, ATP5MC1, SYNPO2, ZFP36L2, AGPAT2, POLR1D, NKIRAS1, NSFL1C, CASP7, ODAM, DDIAS, XPO6, RBBP4, ELP3, C11orf98, CRLS1, AP1S1, CLNS1A, GAREM2, DTD1, PSMD8, SPOCK1, RASA4, TPBG, MSH6,
NIFK, MRPS35, RGS16, FARSA, GFOD1, AIFM2, ATG16L1, WDR3, UPK1B, MRPS34, PSMD2, AGPAT5, TAGLN2, ADAM17, RBPMS2, SLC18A1, GSR, TLE4, PAICS, GRK7, XRCC6, BATF3, ARHGEF6, TRUB2, METTL17,
HSPA4, RRN3, ALCAM, THAP4, NUDT11, PTPRR, DDX54, TPM1, TRIB3, PTGIR, RPP30, PARVB, NSUN2, PSMD14, PRPS2, CNIH1, PEBP1, NTHL1, NXT1, C1orf21, MYRIP, QKI, SLC22A7, SNRNP70, TBCD,
BOLA2-SMG1P6, CNDP2, VCP, CDCA7, TSLIG3A, CCT3, AEBP1, POLR2B, TGFBR3L, KHSRP, EARS2, LAS1L, TFRC, LSM12, RRP7A, TAC4, MAP3K1, WSB2, GRPEL2, DNAJB5, MCRIP2, RPL9, FASTKD5, SLC29A2, NFASC,
LMAN1, RBM28, CCT6A, MYCBP, EIF4E2, ARMC10, PPP3CA, ST3GAL4, SDK2, NUP107, DDX42, PRDM1, GRWD1, PHF10, KDM1A, TMEM229A, KCNA2, DKK2, DUSP4, LDHB, DDX55, UTP20, NUP85, BRD9, TUSC3,
YWHAG, NUP160, TRAF3, UNC13A, C11orf24, HMOX2, UGCG, UQCRC1, TOMM70, DHFR, IER5, RAN, TMED9, SLC16A1, AK2, PODXL, NUP88, SLC25A5, SFXN4, ACOD1, CLUH, MRPL42, NUFIP2, AKAP8, ANKRD1,
CHCHD2, EPHA2, APRT, DNAJA1, WWC2, TMEM126B, SOX9, ECHS1, NOLC1, GADD45GIP1, MRPL12, ATRAID, PAPPA, SPINDOC, BMS1, PPIF, PCBP1, IL13RA2, LYAR, PALS2, RARS1, LDHA, DUSP12, RCC1, MTCH2,
MORF4L2, LRRC20, JAM2, EIF6, CELF2, ATAD3A, HSD17B7, HSPA1B, SFPQ, EMB, TSR1, GABRG2, SNRPB2, RGS6, LRRC17, GLO1, GRPEL1, MCM3, CDH4, TOMM20, PTPRE, NPIPB3, AXL, TIMM50, DCTD,
DCX, PRRT4, RHOC, NDUFS5, DDX56, SEC61G, EGFL7, WDCP, CEP89, PPP1R16B, XRN2, IER3, UBE3D, CCT5, LAPTM4B, MYCBP2, IDH3A, BPNT2, UTP14A, ZC4H2, EXOSC2, SRRT, SPRY1, BTG3, CMBL,
TCOF1, POLDIP2, BEND4, SLC20A1, WDR77, POLRMT, NRG1, TOMM6, SF3B2, SSBP1, QTRT1, NEMP2, ADAMTS1, CNBP, MSMO1, RPE, LHFPL2, KARS1, BCAP31, FARSB, TTC27, ATF3, OPRM1, LZTS1, TTL,
PSMG2, RALB, BOLA2B, COPZ1, ST3GAL6, DOCK5, MRPL24, HADHA, EIF4A3, GPR137B, SSH2, FGD5, B3GALNT2, HAUS2, APOO, FNBP1, MARCHF11, LRWD1, POP7, HSPD1, RSL1D1, DHX33, POU2AF1, CTPS1, IL27RA,
MTHFD2, FASN, PUM3, RAP1B, GMPS, CS, PRDX4, UGGT2, ATP6V1E2, EI24, GRSF1, SUCLG1, ITGA6, LOC102724023, PDHA1, GGA2, TNPO2, ADISSP, UNC13D, PSMD13, JAKMIP1, PKM, RRP15, DIMT1, SMIM30,
EPRS1, BSG, OSBPL6, RPS6KA3, NUP133, SAAL1, MRPS10, SERP1, GALP, GRID1, AGTRAP, IARS1, TIMM8B, NOP14, NUDT15, ANP32A, FJX1, MRPL17, RRP12, S100A11, ATP6V0A2, NES, SLC45A3, P3H3, PLAA,
EIF4G1, SRMS, FAH, SLBP, ADSS2, FKBP4, LYRM4, LGR5, NARS1, TBX3, CDYL, ASIC1, CHMP2A, EIF3D, NCBP2, SND1, CALM1, RBM19, VPS35, TRIM55, HNRNPAB, APEH, SLCO4A1, PLXND1, PNO1,
ZMPSTE24, INSIG1, RBBP7, FAM89A, SH3RF3, AHSA1, IDS, BUD23, PLPP4, NOL7, RIMS2, MYBL2, ZNF207, CEBPA, NAE1, MRPS16, DLAT, EIF2B5, EIF3C, PRMT1, SDHB, PACS1, ST6GALNAC6, GET4, AARSD1,
LRRC4C, LMBR1, PLIN4, GTF3C2, AVEN, ABCF1, OTULINL, CDC25A, SHMT2, KAT2A, BAMBI, DPM1, PPARGC1B, PROKR2, PACRGL, RAB38, H2AZ1, PAXX, CCT2, RRP36, SELENOF, FGF5, DGUOK, RRS1, TNS3,
GHITM, CARS2, TOP1, ID1, MCTS1, LONP1, QPCTL, NAA50, WDR36, PSMC3, MRPL9, NUDT5, ARRB1, CSPG4, KLC1, WDR12, TIMCC, GFM1, ESRRA, MAFF, DTNA, PLPP2, DDX18, MYCN, MRTO4,
CAP1, NCLN, BRI3BP
